CRCGN014_HEPG2_3H:D01
Homo sapiens, Harmonizome dataset Carcinogenome Chemical Perturbation Carcinogenicity Signatures

penicillin-v-potassium 20.59 um perturbation at 3 h in HEPG2 (Carcinogenome)

Set type: small molecule perturbation
Association: gene-small molecule perturbation associations by differential expression of gene following small molecule perturbation
Measurement: gene expression by L1000 assay

Increased expression (46):
- P4HTM (prolyl 4-hydroxylase, transmembrane)
- CYCS (cytochrome c, somatic)
- MAP7 (microtubule associated protein 7)
- NUDT9 (nudix hydrolase 9)
- ETS1 (ETS proto-oncogene 1, transcription factor)
- ST3GAL5 (ST3 beta-galactoside alpha-2,3-sialyltransferase 5)
- RPL39L (ribosomal protein L39 like)
- E2F2 (E2F transcription factor 2)
- UBQLN2 (ubiquilin 2)
- TAC4 (tachykinin precursor 4)
- BZW2 (basic leucine zipper and W2 domains 2)
- CBR3 (carbonyl reductase 3)
- LOC122526780 (uncharacterized LOC122526780)
- CRTAP (cartilage associated protein)
- GFOD1 (Gfo/Idh/MocA-like oxidoreductase domain containing 1)
- TIMM22 (translocase of inner mitochondrial membrane 22)
- TBC1D10C (TBC1 domain family member 10C)
- FCHO1 (FCH and mu domain containing endocytic adaptor 1)
- SLC27A3 (solute carrier family 27 member 3)
- CSK (C-terminal Src kinase)
- MAMLD1 (mastermind like domain containing 1)
- RAB11FIP2 (RAB11 family interacting protein 2)
- STK10 (serine/threonine kinase 10)
- ABL1 (ABL proto-oncogene 1, non-receptor tyrosine kinase)
- ARHGAP1 (Rho GTPase activating protein 1)
- GPER1 (G protein-coupled estrogen receptor 1)
- TRAM2 (translocation associated membrane protein 2)
- IQGAP1 (IQ motif containing GTPase activating protein 1)
- ANO1 (anoctamin 1)
- DYRK3 (dual specificity tyrosine phosphorylation regulated kinase 3)
- ZBTB35 (zinc finger and BTB domain containing 35)
- VPS28 (VPS28 subunit of ESCRT-I)
- MBNL1 (muscleblind like splicing regulator 1)
- GALNT14 (polypeptide N-acetylgalactosaminyltransferase 14)
- RTN4 (reticulon 4)
- ZNRF2 (zinc and ring finger 2)
- MCUR1 (mitochondrial calcium uniporter regulator 1)
- PREB (prolactin regulatory element binding)
- DCTN1 (dynactin subunit 1)
- RANBP6 (RAN binding protein 6)
- NUCB2 (nucleobindin 2)
- MED23 (mediator complex subunit 23)
- NOSIP (nitric oxide synthase interacting protein)
- SFTPB (surfactant protein B)
- PLSCR3 (phospholipid scramblase 3)
- INSIG1 (insulin induced gene 1)

Decreased expression (58):
- IARS2 (isoleucyl-tRNA synthetase 2, mitochondrial)
- ITFG1 (integrin alpha FG-GAP repeat containing 1)
- LDHD (lactate dehydrogenase D)
- LOC124907782 (dual specificity protein phosphatase 22)
- NGRN (neugrin, neurite outgrowth associated)
- G3BP1 (G3BP stress granule assembly factor 1)
- UBE3C (ubiquitin protein ligase E3C)
- YTHDF1 (YTH N6-methyladenosine RNA binding protein F1)
- TRIB3 (tribbles pseudokinase 3)
- CASP7 (caspase 7)
- SPAG4 (sperm associated antigen 4)
- ARID5B (AT-rich interaction domain 5B)
- PLCB3 (phospholipase C beta 3)
- CD320 (CD320 molecule)
- CCNB2 (cyclin B2)
- TCTN1 (tectonic family member 1)
- FGFR4 (fibroblast growth factor receptor 4)
- CDC20 (cell division cycle 20)
- LAGE3 (L antigen family member 3)
- TLR4 (toll like receptor 4)
- ZNF586 (zinc finger protein 586)
- BCL7B (BAF chromatin remodeling complex subunit BCL7B)
- BPHL (biphenyl hydrolase like)
- DUSP6 (dual specificity phosphatase 6)
- AXIN1 (axin 1)
- CSAG2 (CSAG family member 2)
- COG4 (component of oligomeric golgi complex 4)
- HMG20B (high mobility group 20B)
- NCK1 (NCK adaptor protein 1)
- TSEN2 (tRNA splicing endonuclease subunit 2)
- ERI2 (ERI1 exoribonuclease family member 2)
- CDKN2A (cyclin dependent kinase inhibitor 2A)
- HOXB9 (homeobox B9)
- PECR (peroxisomal trans-2-enoyl-CoA reductase)
- CBR1 (carbonyl reductase 1)
- CSF2RB (colony stimulating factor 2 receptor subunit beta)
- FDFT1 (farnesyl-diphosphate farnesyltransferase 1)
- MRPS2 (mitochondrial ribosomal protein S2)
- APOBEC1 (apolipoprotein B mRNA editing enzyme catalytic subunit 1)
- BCL2A1 (BCL2 related protein A1)
- PRAF2 (PRA1 domain family member 2)
- PLEKHJ1 (pleckstrin homology domain containing J1)
- CIAPIN1 (cytokine induced apoptosis inhibitor 1)
- STC2 (stanniocalcin 2)
- CDX2 (caudal type homeobox 2)
- CTNND1 (catenin delta 1)
- LOC124907090 (ankyrin repeat domain-containing protein SOWAHC-like)
- AGPS (alkylglycerone phosphate synthase)
- BTBD1 (BTB domain containing 1)
- SLC2A6 (solute carrier family 2 member 6)
- ST6GALNAC2 (ST6 N-acetylgalactosaminide alpha-2,6-sialyltransferase 2)
- RNPEP (arginyl aminopeptidase)
- PALB2 (partner and localizer of BRCA2)
- FAM114A2 (family with sequence similarity 114 member A2)
- DFFB (DNA fragmentation factor subunit beta)
- LOC100533997 (MAGEA10-MAGEA5 readthrough)
- DNAJA2 (DnaJ heat shock protein family (Hsp40) member A2)
- TWF2 (twinfilin actin binding protein 2)
